Set: BRD-A82913781_-666_MCF7_24.0_h_10.0_um
Species: Homo sapiens
Database: Harmonizome dataset LINCS L1000 CMAP Signatures of Differentially Expressed Genes for Small Molecules
Set type: small molecule perturbation
Association: gene-small molecule associations by differential expression of gene following small molecule perturbation
Measurement: gene expression by L1000 assay

Increased expression (39):
- RHOBTB1 (Rho related BTB domain containing 1)
- SCG5 (secretogranin V)
- ASNS (asparagine synthetase (glutamine-hydrolyzing))
- SLC7A11 (solute carrier family 7 member 11)
- AKAP12 (A-kinase anchoring protein 12)
- SOX9 (SRY-box transcription factor 9)
- MDK (midkine)
- IGFBP7 (insulin like growth factor binding protein 7)
- MT1F (metallothionein 1F)
- DDIT4 (DNA damage inducible transcript 4)
- S100P (S100 calcium binding protein P)
- ABCC3 (ATP binding cassette subfamily C member 3)
- KRT7 (keratin 7)
- HSPA1A (heat shock protein family A (Hsp70) member 1A)
- ALDH3B1 (aldehyde dehydrogenase 3 family member B1)
- NAV2 (neuron navigator 2)
- PGLS (6-phosphogluconolactonase)
- NUPR1 (nuclear protein 1, transcriptional regulator)
- G0S2 (G0/G1 switch 2)
- PHGDH (phosphoglycerate dehydrogenase)
- TXNRD1 (thioredoxin reductase 1)
- PHYH (phytanoyl-CoA 2-hydroxylase)
- PTX3 (pentraxin 3)
- RBP1 (retinol binding protein 1)
- LAPTM4B (lysosomal protein transmembrane 4 beta)
- VIM (vimentin)
- HMOX1 (heme oxygenase 1)
- AKR1C1 (aldo-keto reductase family 1 member C1)
- RARRES1 (retinoic acid receptor responder 1)
- ALCAM (activated leukocyte cell adhesion molecule)
- MT1X (metallothionein 1X)
- 1060P11.3
- MAP1B (microtubule associated protein 1B)
- WARS1 (tryptophanyl-tRNA synthetase 1)
- DDIT3 (DNA damage inducible transcript 3)
- AKR1B10 (aldo-keto reductase family 1 member B10)
- AKR1C2 (aldo-keto reductase family 1 member C2)
- STC2 (stanniocalcin 2)
- CRISPLD2 (cysteine rich secretory protein LCCL domain containing 2)

Decreased expression (26):
- RRM2 (ribonucleotide reductase regulatory subunit M2)
- FASN (fatty acid synthase)
- PGAM1 (phosphoglycerate mutase 1)
- LDLR (low density lipoprotein receptor)
- PDLIM5 (PDZ and LIM domain 5)
- MAP7 (microtubule associated protein 7)
- FEN1 (flap structure-specific endonuclease 1)
- INSIG1 (insulin induced gene 1)
- KIF14 (kinesin family member 14)
- SCD (stearoyl-CoA desaturase)
- CKB (creatine kinase B)
- IL13RA1 (interleukin 13 receptor subunit alpha 1)
- CAV2 (caveolin 2)
- MAOA (monoamine oxidase A)
- MREG (melanoregulin)
- CAV1 (caveolin 1)
- CDKN2C (cyclin dependent kinase inhibitor 2C)
- SPON1 (spondin 1)
- SGK1 (serum/glucocorticoid regulated kinase 1)
- ENO1 (enolase 1)
- CCNA2 (cyclin A2)
- SLC1A1 (solute carrier family 1 member 1)
- TNFSF10 (TNF superfamily member 10)
- MSMO1 (methylsterol monooxygenase 1)
- SLC6A8 (solute carrier family 6 member 8)
- EBP (EBP cholestenol delta-isomerase)
